Organism: Homo sapiens
Source: Harmonizome dataset CMAP Signatures of Differentially Expressed Genes for Small Molecules
Set type: small molecule perturbation
Association: gene-small molecule associations by differential expression of gene following small molecule perturbation
Measurement: gene expression by microarray

Increased expression (99):
AKAP9, AKIRIN1, AMOTL2, ARID4A, ATF3, ATF7IP, AVPI1, BCL6, CCN1, CCNL1, CCNT1, CCNT2, CDKN2AIP, CGA, CLK1, CLK4, CNOT4, CYP1A1, DLX2, DUSP1, DUSP10, DUSP4, EDN1, EED, EFNA1,
EGR1, EGR2, ENSA, EPHA2, ETNK1, EWSR1, FAM193A, FLCN, FOS, FOSL2, GEM, GPRC5A, GRB7, GTF2B, H1-6, H2AC8, H2BC8, H4C3, HBP1, HCFC2, HOXC13, IER2, IKZF5, IP6K2, JUN,
KDM3A, KDM5B, KDM6A, KLF5, KLF6, KLHL20, KLHL24, MAFF, MAFG, MCL1, MORC3, NEAT1, NFAT5, NR4A1, NR4A2, OVOL1, PPP1R15A, PSPC1, PTPN21, PUM1, RASSF1, RBM5, RLF, RSRC2, SERTAD3,
SFPQ, SKIL, SLC19A2, STX3, TCF7L2, TPP1, TRA2A, TUFT1, TXNIP, UBE2H, UBXN7, VEZF1, WAC, WEE1, YTHDC1, ZBTB17, ZBTB40, ZC3H11A, ZFP36, ZMYM5, ZNF292, ZNF335, ZNF430, ZNF654

Decreased expression (100):
- ADAT1 (adenosine deaminase tRNA specific 1)
- ADORA2B (adenosine A2b receptor)
- AMIGO2 (adhesion molecule with Ig like domain 2)
- ANKEF1 (ankyrin repeat and EF-hand domain containing 1)
- ANKRD46 (ankyrin repeat domain 46)
- ARMCX1 (armadillo repeat containing X-linked 1)
- ASB13 (ankyrin repeat and SOCS box containing 13)
- BBX (BBX high mobility group box domain containing)
- BRINP3 (BMP/retinoic acid inducible neural specific 3)
- C11orf68 (chromosome 11 open reading frame 68)
- C17orf75 (chromosome 17 open reading frame 75)
- CANT1 (calcium activated nucleotidase 1)
- CETN3 (centrin 3)
- DET1 (DET1 partner of COP1 E3 ubiquitin ligase)
- DNAAF2 (dynein axonemal assembly factor 2)
- DUS2 (dihydrouridine synthase 2)
- EEF2KMT (eukaryotic elongation factor 2 lysine methyltransferase)
- EIF2B3 (eukaryotic translation initiation factor 2B subunit gamma)
- EMC2 (ER membrane protein complex subunit 2)
- FADD (Fas associated via death domain)
- FAM114A2 (family with sequence similarity 114 member A2)
- FAM86B1 (family with sequence similarity 86 member B1 (gene/pseudogene))
- FANCF (FA complementation group F)
- FANCL (FA complementation group L)
- FBXL4 (F-box and leucine rich repeat protein 4)
- FYCO1 (FYVE and coiled-coil domain autophagy adaptor 1)
- GEMIN4 (gem nuclear organelle associated protein 4)
- GEMIN6 (gem nuclear organelle associated protein 6)
- GOLGA5 (golgin A5)
- GPALPP1 (GPALPP motifs containing 1)
- GTF2E1 (general transcription factor IIE subunit 1)
- GTF2H2B (general transcription factor IIH subunit 2B (pseudogene))
- HIRA (histone cell cycle regulator)
- HPS6 (HPS6 biogenesis of lysosomal organelles complex 2 subunit 3)
- IFI6 (interferon alpha inducible protein 6)
- KIAA0753 (KIAA0753)
- KRCC1 (lysine rich coiled-coil 1)
- LGR4 (leucine rich repeat containing G protein-coupled receptor 4)
- LRIG1 (leucine rich repeats and immunoglobulin like domains 1)
- LRRC8D (leucine rich repeat containing 8 VRAC subunit D)
- MAT2A (methionine adenosyltransferase 2A)
- MCRS1 (microspherule protein 1)
- METTL13 (methyltransferase 13, eEF1A N-terminus and K55)
- METTL4 (methyltransferase 4, N6-adenosine)
- MKKS (MKKS centrosomal shuttling protein)
- MORC2 (MORC family CW-type zinc finger 2)
- MRPL39 (mitochondrial ribosomal protein L39)
- MRPL58 (mitochondrial ribosomal protein L58)
- MTMR6 (myotubularin related protein 6)
- OCEL1 (occludin/ELL domain containing 1)
- ORC3 (origin recognition complex subunit 3)
- PAAF1 (proteasomal ATPase associated factor 1)
- PAGR1 (PAXIP1 associated glutamate rich protein 1)
- PALB2 (partner and localizer of BRCA2)
- PDCD5 (programmed cell death 5)
- PLK2 (polo like kinase 2)
- POGK (pogo transposable element derived with KRAB domain)
- POLR3B (RNA polymerase III subunit B)
- POP1 (POP1 ribonuclease P/MRP subunit)
- PRMT7 (protein arginine methyltransferase 7)
- PRR3 (proline rich 3)
- RAB20 (RAB20, member RAS oncogene family)
- RDH14 (retinol dehydrogenase 14)
- RHOBTB1 (Rho related BTB domain containing 1)
- RIOX1 (ribosomal oxygenase 1)
- RPP40 (ribonuclease P/MRP subunit p40)
- RRS1 (regulator of ribosome synthesis 1)
- RSAD1 (radical S-adenosyl methionine domain containing 1)
- S100PBP (S100P binding protein)
- SACS (sacsin molecular chaperone)
- SCO2 (synthesis of cytochrome C oxidase 2)
- SEH1L (SEH1 like nucleoporin)
- SLC1A5 (solute carrier family 1 member 5)
- SLC25A28 (solute carrier family 25 member 28)
- SLC27A6 (solute carrier family 27 member 6)
- SLC33A1 (solute carrier family 33 member 1)
- SMUG1 (single-strand-selective monofunctional uracil-DNA glycosylase 1)
- SPC25 (SPC25 component of NDC80 kinetochore complex)
- STARD7 (StAR related lipid transfer domain containing 7)
- TARBP1 (tRNA guanosine 2 -O-methyltransferase TARBP1)
- TFB1M (transcription factor B1, mitochondrial)
- THYN1 (thymocyte nuclear protein 1)
- TRAF5 (TNF receptor associated factor 5)
- TRIM16 (tripartite motif containing 16)
- TRIM27 (tripartite motif containing 27)
- TRMT1L (tRNA methyltransferase 1L)
- TSEN2 (tRNA splicing endonuclease subunit 2)
- UBL4A (ubiquitin like 4A)
- VPS33B (VPS33B late endosome and lysosome associated)
- WDR3 (WD repeat domain 3)
- WDR5B (WD repeat domain 5B)
- XBP1 (X-box binding protein 1)
- ZBED8 (zinc finger BED-type containing 8)
- ZBTB24 (zinc finger and BTB domain containing 24)
- ZC3H4 (zinc finger CCCH-type containing 4)
- ZCCHC2 (zinc finger CCHC-type containing 2)
- ZIC1 (Zic family zinc finger 1)
- ZNF23 (zinc finger protein 23)
- ZNF7 (zinc finger protein 7)
- ZNF83 (zinc finger protein 83)

Gene list: digoxin-5324
